# MYC ACTIVATION MOUSE GSE4356 CREEDSID GENE 751 UP

Organism: Mus musculus (genes given as human orthologs)
Source: ChEA3 benchmark signatures
Content: genes that go up after a single transcription factor is knocked out, knocked down or overexpressed (GEO study)

Genes (317):
AASS ABCE1 ABCF1 ABCG2 ABT1 ACSL5 ADI1 ADIPOQ ADPGK ADSL AFG2A AGAP3 AGT AK2 AK4 ALG5 AMY1A ANKRD28 ANP32B APEX1 ARHGDIG B3GALNT2 BCAP29 BOLA2 BOP1
BZW2 CARM1 CCL2 CCL7 CCND1 CD52 CDC37 CDC7 CDCA7 CDH5 CDK18 CDT1 CEBPB CEBPD CEL CELA1 CELA2A CENPB CFD CIDEC CINP CIPC CLCA1 CLDN4 CLIP4
CLPP CLPS CNBP COLGALT1 COMTD1 CREG1 CRMP1 CRTAP CSE1L CSTF2 CTPS1 CTRB1 CTRL CXCL1 CXCL13 CXCL2 DDHD2 DDX51 DEK DIPK1B DMBT1 DNAJA2 DNAJC2 DOCK5 DPP7
DTL DTNB E2F5 EBNA1BP2 EEF1D EFTUD2 EGLN1 EIF1 EIF2B1 EIF2S1 EIF3G EIF4EBP1 ELOVL6 ERH F3 FAM120A FASN FCF1 FKBP5 FMR1 FNBP4 FZD9 GADD45B GART GMIP
GNL3 GNPNAT1 GPAM GPS1 GRK6 GUSB HES6 HMGB1 HP HSD3B7 IBTK ID1 IFI30 IFRD2 IGFBP3 IL15RA ILKAP IMP3 IPO5 IPO7 ISYNA1 IVNS1ABP JAG2 JMJD6 JOSD1
JPT1 KLF10 KLK1 KNOP1 LANCL1 LAS1L LGALS1 LILRB4 LRG1 LRRFIP1 LSG1 LSM7 MAP3K6 MAT2A MAX MCM3 MCM5 MECR MLLT11 MOGS MRPL12 MRPL20 MRPL34 MRPS15 MRPS17
MRPS26 MSH2 MXI1 MYEF2 NAP1L1 NAPSA NCBP1 NEFH NHP2 NIP7 NOCT NOP16 NOP2 NOP56 NOP58 NPM1 NPM3 NRTN NSUN2 NUCLEOLIN NUDT19 NUP54 NUP85 OLA1 OTUD4
PAK1IP1 PARP1 PDCD2 PDK1 PES1 PFDN2 PGAM1 PGS1 PHB2 PHTF2 PIM3 PLAC8 PLEKHA5 PLPP3 PMM1 PNLIPRP1 PNO1 PNPT1 POLR1B POLR2E PPAN PPARG PPID PPM1G PPP1CB
PPY PRDM5 PRSS2 PRSS3P1 PSAT1 PSMD7 PSME3 PSMG2 PTCD3 PTDSS1 PTGER4 PTGES3 PTGIS PTHLH RAB33A RAN RANBP1 RASA3 RBM25 RBM3 RBMXL1 RCAN1 REEP6 REG3A REG3G
RGCC RGS2 RMDN3 RNASE1 RNASEH1 RORC RPP14 RRP12 RRP1B RRS1 RSL1D1 RSL24D1 S100A8 S100A9 SAA3P SEPHS2 SET SETD6 SEZ6 SF3B6 SINHCAF SLC12A2 SLC16A1 SLC19A1 SLC29A2
SLC35B2 SLC35E4 SLC37A4 SLC6A15 SLC6A8 SLC7A5 SMOC1 SMYD5 SNORA7A SNU13 SOCS3 SOD2 SPPL2B SRM SRSF10 SSB SSBP4 ST6GALNAC4 STC2 STRAP STRN3 SUPV3L1 SURF2 SYCN TAF10
TAF1C TAF1D TARS2 TBC1D14 TCEA2 TCERG1 TCOF1 TFB2M TFDP1 TFF2 THBS1 THOP1 TIMCC TIMM23 TKT TM7SF3 TMEM245 TMEM97 TOM1L1 TOPBP1 TPD52L1 TRNT1 TSPAN4 TSR1 TXNL4A
TYSND1 UBAP2 UCHL5 UCK2 USP1 USP48 UTP14A UTP4 VKORC1 WDHD1 WDR43 WDR55 WWC1 XDH ZDHHC9 ZG16 ZNRD2
